# FOXQ1 (DataSet_03_422)

Organism: Homo sapiens
Source: KnockTF
Method: differential expression after knockdown or knockout of a transcription factor or cofactor; direction is not given

Most changed genes, in the source's order (500):
FOXQ1, CXCL13, EDNRB, GRIP1, SLC6A20, CA8, CCL22, TRIM29, HTRA3, PLIN5, IL3, DSC3, PLXNA4, ASCL2, NPY, CLEC12B, WFIKKN2, XIRP1, DIRAS3, PLBD1, SIGLEC6, ITIH5, CRYAB, TNFSF15, KRT3,
TNC, COL6A3, MMP2, CBFA2T3, ARHGEF16, RPRM, COL6A5, IL17REL, DZIP1L, PYGO1, FREM2, CYS1, GPR82, CLEC12A, TRIM71, IL31, KIF26B, ARHGAP22, ACSM2A, CDH2, KCNS3, FUT2, NTSR1, ELMOD1, KCNQ2,
STON2, NID1, ID3, HORMAD2, AKR1B15, ADAMTS15, WNT10A, TACSTD2, ETV3L, FOLR2, TBC1D3, ARHGAP8, TM4SF1, LIN7A, GJA1, DMBX1, SEMA5A, ITGB8, NTN4, NID2, ASIP, RAB40AL, RHOV, IL6, SEMA3D,
WSCD1, NRP2, LY9, S100A9, FRG2, OR52N2, EPHA3, NCAN, KITLG, TLR5, PTTG2, CKMT2, TMEM176B, CYP2C19, SCNN1B, ERN2, ARL5C, MYL4, BMP7, MIR503, CDH1, GPRC5A, GZMK, DSC2, PHF21B,
CUX2, ARHGAP20, INHA, RAET1G, MMP10, RTN1, RYR3, CLDN9, HES4, SAMD5, CHI3L1, FHAD1, IGFBP5, PAQR9, ADAMTS2, MIR29A, DLGAP2, TAS2R13, LRRIQ1, MAB21L1, CLDN6, ASPA, RAMP2, PRCD, CIB3,
ERG, MIR1286, CD38, ATP2B2, KLK11, EBF1, TUBB2B, MLPH, UBL4B, CDC20B, DLL4, TRIM72, DHRS9, TRIL, GFRA2, DUSP26, LIN28B, FAM13C, MYO7B, SLC9A2, UBE2QL1, PITX1, ICAM5, PRKCG, TMCC3,
NKAIN1, OLFML3, C1orf105, LHX9, COL3A1, GNAT1, ADAM29, PCDH1, CLVS1, LRRC26, HTR7, FRG2B, SPDYC, POU2F3, FOXN4, TPSAB1, DNAH3, FOXL1, ZNF560, RIN2, CLDN14, BCRP2, PAGE5, XKR3, C2CD4A,
SH3D19, HSBP1L1, DNAH14, COL1A2, EEF1DP3, ATP1B4, MTMR11, CA12, KLRD1, SCARNA3, CDK5R2, KCNJ1, NHSL2, PLXNA2, MMRN1, ZNF704, INSRR, LPL, TOX2, FABP2, IRX3, LGI3, OGFRL1, ITGA9, CD180,
CLGN, PRSS2, XDH, CFI, IL5, OLFM1, RAB36, MAN1C1, HES2, FNDC5, TMCO2, AKNAD1, PPIAL4A, PGLYRP3, OR6N1, HSPA7, GCKR, RAB17, SPATA12, ROPN1B, NPNT, VCAN, PCDHB2, PCDHB9, RASGEF1C,
MOXD1, KPNA7, HEY1, DRGX, DUSP13B, MIR1260B, ST14, PRH1, AMHR2, MTUS2, SLIRP-OT1, PRTG, THSD4, PRSS8, SNORA37, ZNF878, GDAP1L1, UPK3A, HEPH, DGAT2L6, DMRTC1B, FAM133A, AFF3, CYP7B1, ESYT3,
SUSD4, ESM1, S100A14, ADAM23, IL24, BARX2, PPAN-P2RY11, MAGED4B, KCNMA1, CXCL9, MGLL, CACNA1I, TWIST1, SOX8, SLC17A2, IGSF1, IL2, ABCB1, PCDH18, FRMPD1, GFPT2, SLC26A11, PROC, COBLL1, SNORD70,
UPK1B, HTRA4, GML, FREM1, PTCHD3, GOLGA8IP, HIGD2B, GRIN2A, VAT1L, DUSP15, POM121L9P, MIR1249, GYG2P1, LARP6, C2CD4B, HOPX, PYY2, XKR5, PHYHIP, CEP70, SNTG2, PDE11A, OGN, MMP12, ZNF488,
WDFY4, TRIM63, ADORA1, CERKL, MIRLET7I, FN1, XCL1, MRAS, VIPR2, ESR2, DPPA4, JMJD7-PLA2G4B, SLC43A2, NXPH3, LILRB1, SLC2A10, PLEK, CEBPD, CCNO, GNG8, IL1RN, CPE, GNAO1, MRGPRX2, TLE1,
OTOA, ART3, RIMBP3C, TUSC3, BOK, LHX1, ABCA1, FASLG, CHST1, TAS1R2, NTNG1, NHLH2, TBX15, CD1D, C1orf116, CR1L, TGFB2, MIR3124, ABCG8, TRIM43, GLI2, CYP27C1, TFPI, MAP2, SNORD82,
TRPM8, XCR1, PDZRN3, GAP43, MAPK10, BMPR1B, AADAT, F11, C7, PLN, RGS17, PDE1C, NPC1L1, CYP3A4, FAM90A25P, SCARA5, TTPA, IFNE, GDA, SLC2A8, C10orf90, MS4A6A, KCNJ5, SCARNA10, KRT80,
PTPRR, TMEM132C, PSMB11, PRKD1, SLC25A21, ADAM21P1, SNORD116-17, MSLN, ZNF423, WFDC1, CA5A, STAC2, RPRML, WBP11P1, FHOD3, ATCAY, PGLYRP2, FAM187B, LRRN4, ADIG, GSC2, CRYBB1, SULT4A1, ARHGAP6, PAGE2,
GUCY2F, MIR450B, UBE2NL, BST1, TMEM98, CAPSL, LRRK2, IL19, SLC4A4, DDX4, RHBDL3, DPYSL5, ERC2, SOX4, GPR88, CNGA1, ATP8B5P, ADRB2, KCNN1, RASGEF1B, SLC1A7, DCHS2, TRIM10, ZNF683, ANKRD36BP2,
PLEKHG6, CSDC2, DTX4, DEPDC7, NPR3, SGSH, INSM1, ENC1, TBC1D9, ZNF469, TAS1R1, PRKAA2, C1orf141, MCTP1, BMP6, PRL, ACHE, LCTL, TPPP3, PHACTR3, VPREB3, SCUBE1, TAC1, IL18RAP, CXCL11,
EGFL6, NTRK1, TRIB1, MAGI1, RAB37, FGD5, LAMB2, FBN3, DACT3, ANGPTL4, GDF10, RIMKLB, C1QL3, SHC4, POU2AF1, B3GNT5, HIC1, IL4I1, ABLIM1, NBPF4, AHSG, FLRT1, WIF1, TMEM132B, CYP46A1,
PDIA2, BCAR4, IRX5, SNORD91B, CACNG8, HUNK, ZCCHC12, HAVCR1, TMCC2, KLRB1, SLC18A2, KLRK1, POU3F1, SOX2, ODF1, HRH4, BMP4, NPTX1, RGS1, DCDC2B, NFASC, BANK1, KRTAP5-7, NUAK1, NXF4
